Organism: Homo sapiens
Source: Enrichr library LINCS L1000 Chem Pert
Set type: genes differentially expressed after treatment with a drug or compound
Resource: https://clue.io/

Up-regulated or higher (125):
- ABCE1 (ATP binding cassette subfamily E member 1)
- ACO2 (aconitase 2)
- ACOX1 (acyl-CoA oxidase 1)
- ADARB1 (adenosine deaminase RNA specific B1)
- ADRA1A (adrenoceptor alpha 1A)
- ALDH3A1 (aldehyde dehydrogenase 3 family member A1)
- ALOX5AP (arachidonate 5-lipoxygenase activating protein)
- AP2S1 (adaptor related protein complex 2 subunit sigma 1)
- APOE (apolipoprotein E)
- ARFGAP1 (ARF GTPase activating protein 1)
- ARID5B (AT-rich interaction domain 5B)
- ASB4 (ankyrin repeat and SOCS box containing 4)
- ATOSB (atos homolog B)
- ATP1B2 (ATPase Na+/K+ transporting subunit beta 2)
- ATP2A3 (ATPase sarcoplasmic/endoplasmic reticulum Ca2+ transporting 3)
- ATXN2L (ataxin 2 like)
- AURKA (aurora kinase A)
- B4GALT4 (beta-1,4-galactosyltransferase 4)
- BATF (basic leucine zipper ATF-like transcription factor)
- C11orf71 (chromosome 11 open reading frame 71)
- C14orf93 (chromosome 14 open reading frame 93)
- C6orf62 (chromosome 6 open reading frame 62)
- CACNA1I (calcium voltage-gated channel subunit alpha1 I)
- CALHM2 (calcium homeostasis modulator family member 2)
- CARMIL1 (capping protein regulator and myosin 1 linker 1)
- CCDC59 (coiled-coil domain containing 59)
- CCDC7 (coiled-coil domain containing 7)
- CCDC81 (coiled-coil domain containing 81)
- CCL18 (C-C motif chemokine ligand 18)
- CCNC (cyclin C)
- CCND3 (cyclin D3)
- CDC14B (cell division cycle 14B)
- CDC27 (cell division cycle 27)
- CDK10 (cyclin dependent kinase 10)
- CEP68 (centrosomal protein 68)
- CHML (CHM like Rab escort protein)
- CLDN7 (claudin 7)
- CLU (clusterin)
- CNNM3 (cyclin and CBS domain divalent metal cation transport mediator 3)
- CNOT3 (CCR4-NOT transcription complex subunit 3)
- CNOT8 (CCR4-NOT transcription complex subunit 8)
- COX7C (cytochrome c oxidase subunit 7C)
- CPA2 (carboxypeptidase A2)
- DCAF11 (DDB1 and CUL4 associated factor 11)
- DDX28 (DEAD-box helicase 28)
- DECR2 (2,4-dienoyl-CoA reductase 2)
- DICER1 (dicer 1, ribonuclease III)
- DNASE1L2 (deoxyribonuclease 1 like 2)
- DNASE2 (deoxyribonuclease 2, lysosomal)
- DNPH1 (2'-deoxynucleoside 5'-phosphate N-hydrolase 1)
- DPY19L4 (dpy-19 like 4)
- DVL1 (dishevelled segment polarity protein 1)
- DYNC1LI2 (dynein cytoplasmic 1 light intermediate chain 2)
- EBF2 (EBF transcription factor 2)
- ENPP1 (ectonucleotide pyrophosphatase/phosphodiesterase 1)
- ENSA (endosulfine alpha)
- EPS15 (epidermal growth factor receptor pathway substrate 15)
- EPS8L2 (EPS8 signaling adaptor L2)
- ERAL1 (Era like 12S mitochondrial rRNA chaperone 1)
- ERBIN (erbb2 interacting protein)
- ESR1 (estrogen receptor 1)
- FAM234B (family with sequence similarity 234 member B)
- FBXL12 (F-box and leucine rich repeat protein 12)
- FN1 (fibronectin 1)
- GNA15 (G protein subunit alpha 15)
- GOLGA1 (golgin A1)
- GSAP (gamma-secretase activating protein)
- HSPG2 (heparan sulfate proteoglycan 2)
- HUNK (hormonally up-regulated Neu-associated kinase)
- HUS1 (HUS1 checkpoint clamp component)
- IER3IP1 (immediate early response 3 interacting protein 1)
- IFI44L (interferon induced protein 44 like)
- IFT81 (intraflagellar transport 81)
- IL16 (interleukin 16)
- IL6ST (interleukin 6 cytokine family signal transducer)
- ITGA2B (integrin subunit alpha 2b)
- ITGB4 (integrin subunit beta 4)
- ITPK1 (inositol-tetrakisphosphate 1-kinase)
- KCND3 (potassium voltage-gated channel subfamily D member 3)
- KCNK10 (potassium two pore domain channel subfamily K member 10)
- KIF2A (kinesin family member 2A)
- KLK13 (kallikrein related peptidase 13)
- KNOP1 (lysine rich nucleolar protein 1)
- LAMB4 (laminin subunit beta 4)
- LOX (lysyl oxidase)
- LPCAT4 (lysophosphatidylcholine acyltransferase 4)
- MBNL1 (muscleblind like splicing regulator 1)
- MFNG (MFNG O-fucosylpeptide 3-beta-N-acetylglucosaminyltransferase)
- MIA2 (MIA SH3 domain ER export factor 2)
- MIS18A (MIS18 kinetochore protein A)
- MTA2 (metastasis associated 1 family member 2)
- NALF2 (NALCN channel auxiliary factor 2)
- NPR2 (natriuretic peptide receptor 2)
- NR2F6 (nuclear receptor subfamily 2 group F member 6)
- NR4A3 (nuclear receptor subfamily 4 group A member 3)
- NRG1 (neuregulin 1)
- NTRK3 (neurotrophic receptor tyrosine kinase 3)
- OCEL1 (occludin/ELL domain containing 1)
- OPRM1 (opioid receptor mu 1)
- PGRMC1 (progesterone receptor membrane component 1)
- PIP (prolactin induced protein)
- PIP4K2A (phosphatidylinositol-5-phosphate 4-kinase type 2 alpha)
- PNLIPRP2 (pancreatic lipase related protein 2 (gene/pseudogene))
- PPAN (peter pan homolog)
- PRCP (prolylcarboxypeptidase)
- PREPL (prolyl endopeptidase like)
- PROM1 (prominin 1)
- PRPF18 (pre-mRNA processing factor 18)
- PTPRC (protein tyrosine phosphatase receptor type C)
- REEP5 (receptor accessory protein 5)
- RRAGA (Ras related GTP binding A)
- SEC22B (SEC22 homolog B, vesicle trafficking protein)
- SLC26A1 (solute carrier family 26 member 1)
- SMNDC1 (survival motor neuron domain containing 1)
- SYNRG (synergin gamma)
- TAF4 (TATA-box binding protein associated factor 4)
- TBC1D1 (TBC1 domain family member 1)
- TG (thyroglobulin)
- TMPRSS3 (transmembrane serine protease 3)
- TRAM2 (translocation associated membrane protein 2)
- UBE2C (ubiquitin conjugating enzyme E2 C)
- UBQLN2 (ubiquilin 2)
- ULK2 (unc-51 like autophagy activating kinase 2)
- UTP14A (UTP14A small subunit processome component)
- WAC (WW domain containing adaptor with coiled-coil)

Down-regulated or lower (137):
ACTL8, ADAM11, ADAM23, ADAM28, ADCK2, ADIPOR2, ADM, ADSL, AGAP1, AGPAT4, AKR1C1, ALDH1L1, ANK1, ANO2, AP2S1, APOBEC3G, ARHGAP25, ARL4C, ATG12, BABAM2, BDH2, BFAR, BHLHE40, BLNK, BLOC1S1,
BMP8B, C12orf43, CALM1, CASP3, CCDC33, CCDC40, CCL23, CCNL1, CCNT2, CDH8, CENPM, CEP131, CHM, CHRNA5, CHST2, COL14A1, COQ8A, CROCC, CRTC3, CRY2, CRYGC, CTSD, CTSE, CUX1, CUX2,
CX3CR1, CXCR3, CXCR4, CYBB, CYP3A7, DBI, DCAF13, DGKA, DHRS2, DIAPH3, DLG5, DMAC2L, DNM1, DNPEP, EGFR, EML3, ERAP1, ERLIN2, ETHE1, FAM184A, FAM50A, FAR2, FAT1, FCHSD2, FFAR2,
FKBP8, FLOT1, FMO2, FOXG1, FOXH1, GAP43, GCAT, GNB1L, GNS, GOSR2, GPC1, GPD2, GRIK3, GRM1, HDGFL3, HFE, HGSNAT, HIKESHI, HIVEP2, HK1, HLA-DOA, HRK, HSD17B11, JADE2, JMJD6,
KAT2B, KCNJ5, KIF15, KIR2DL1, KLHL21, LIPA, MCM3, MUC1, MYG1, MYRF, MZF1, NCOA3, NR1I2, NRIP1, NTRK2, OSGIN1, PCM1, PLSCR3, POU5F1P4, PPEF2, PPP1R17, PRNP, PSME2, RINT1, SCP2,
SF1, SGCB, SLC35A1, SORBS3, SPEN, TRAK2, USP1, VCAM1, ZDHHC11, ZNF586, ZXDB, ZXDC

Gene list: CPC014 A375 6H-hy-10518-10.0
